# Fusidic acid_SW 1088

Organism: Homo sapiens
Source: Harmonizome dataset Tahoe Therapeutics Tahoe 100M Perturbation Atlas
Set type: drug perturbation
Association: gene-drug perturbation associations by differential expression of gene following drug perturbation
Measurement: gene expression by RNA-seq

Fusidic acid perturbation in SW 1088 cell line (Tahoe Therapeutics)

Increased expression (100):
- COL6A3 (collagen type VI alpha 3 chain)
- MYH9 (myosin heavy chain 9)
- CD44 (CD44 molecule (IN blood group))
- ERRFI1 (ERBB receptor feedback inhibitor 1)
- EXT1 (exostosin glycosyltransferase 1)
- HSPA5 (heat shock protein family A (Hsp70) member 5)
- COL6A2 (collagen type VI alpha 2 chain)
- PRELID2 (PRELI domain containing 2)
- ENO1 (enolase 1)
- FNDC3B (fibronectin type III domain containing 3B)
- PLOD2 (procollagen-lysine,2-oxoglutarate 5-dioxygenase 2)
- SPTBN1 (spectrin beta, non-erythrocytic 1)
- MACF1 (microtubule actin crosslinking factor 1)
- CANX (calnexin)
- TRIO (trio Rho guanine nucleotide exchange factor)
- COL5A1 (collagen type V alpha 1 chain)
- SERPINE1 (serpin family E member 1)
- SAMD4A (sterile alpha motif domain containing 4A)
- VEGFC (vascular endothelial growth factor C)
- KYNU (kynureninase)
- FAM13A (family with sequence similarity 13 member A)
- HNRNPA2B1 (heterogeneous nuclear ribonucleoprotein A2/B1)
- ASPH (aspartate beta-hydroxylase)
- SEPTIN9 (septin 9)
- CALR (calreticulin)
- IMMP2L (inner mitochondrial membrane peptidase subunit 2)
- ZC3HAV1 (zinc finger CCCH-type containing, antiviral 1)
- HSP90B1 (heat shock protein 90 beta family member 1)
- AHNAK (AHNAK nucleoprotein)
- PPFIBP1 (PPFIB scaffold protein 1)
- INSIG2 (insulin induced gene 2)
- BHLHE40 (basic helix-loop-helix family member e40)
- ITGB1 (integrin subunit beta 1)
- ANKRD11 (ankyrin repeat domain 11)
- RABGEF1 (RAB guanine nucleotide exchange factor 1)
- DST (dystonin)
- ITGA2 (integrin subunit alpha 2)
- LOX (lysyl oxidase)
- ATXN1 (ataxin 1)
- SLC38A2 (solute carrier family 38 member 2)
- ABLIM3 (actin binding LIM protein family member 3)
- INTS6 (integrator complex subunit 6)
- ATP13A3 (ATPase 13A3)
- ZEB2 (zinc finger E-box binding homeobox 2)
- ATP2B1 (ATPase plasma membrane Ca2+ transporting 1)
- GRB10 (growth factor receptor bound protein 10)
- SND1 (staphylococcal nuclease and tudor domain containing 1)
- MAP4K4 (mitogen-activated protein kinase kinase kinase kinase 4)
- VMP1 (vacuole membrane protein 1)
- NRXN3 (neurexin 3)
- HIP1 (huntingtin interacting protein 1)
- RUNX1 (RUNX family transcription factor 1)
- MICAL2 (microtubule associated monooxygenase, calponin and LIM domain containing 2)
- GBE1 (1,4-alpha-glucan branching enzyme 1)
- NEDD4L (NEDD4 like E3 ubiquitin protein ligase)
- MYO10 (myosin X)
- PKM (pyruvate kinase M1/2)
- SDC4 (syndecan 4)
- NR3C1 (nuclear receptor subfamily 3 group C member 1)
- ARB2A (ARB2 cotranscriptional regulator A)
- TTC3 (tetratricopeptide repeat domain 3)
- SERPINE2 (serpin family E member 2)
- KLF7 (KLF transcription factor 7)
- HAPSTR1 (HUWE1 associated protein modifying stress responses)
- SETBP1 (SET binding protein 1)
- AOPEP (aminopeptidase O (putative))
- SMAD3 (SMAD family member 3)
- SLC4A7 (solute carrier family 4 member 7)
- BBS9 (Bardet-Biedl syndrome 9)
- BACE2 (beta-secretase 2)
- MYOF (myoferlin)
- CLTC (clathrin heavy chain)
- YWHAG (tyrosine 3-monooxygenase/tryptophan 5-monooxygenase activation protein gamma)
- GOLGB1 (golgin B1)
- THBS1 (thrombospondin 1)
- ELL2 (elongation factor for RNA polymerase II 2)
- SLC5A3 (solute carrier family 5 member 3)
- PYGL (glycogen phosphorylase L)
- PTK2 (protein tyrosine kinase 2)
- GOLGA4 (golgin A4)
- LHFPL2 (LHFPL tetraspan subfamily member 2)
- RBFOX2 (RNA binding fox-1 homolog 2)
- HNRNPU (heterogeneous nuclear ribonucleoprotein U)
- KMT2C (lysine methyltransferase 2C)
- ANKRD36 (ankyrin repeat domain 36)
- ZNF292 (zinc finger protein 292)
- HUWE1 (HECT, UBA and WWE domain containing E3 ubiquitin protein ligase 1)
- SEC24D (SEC24 homolog D, COPII component)
- ETS1 (ETS proto-oncogene 1, transcription factor)
- ANO6 (anoctamin 6)
- ANXA2 (annexin A2)
- FAM107B (family with sequence similarity 107 member B)
- ACTN4 (actinin alpha 4)
- LDHA (lactate dehydrogenase A)
- HOOK2 (hook microtubule tethering protein 2)
- NAMPT (nicotinamide phosphoribosyltransferase)
- RBPJ (recombination signal binding protein for immunoglobulin kappa J region)
- YWHAQ (tyrosine 3-monooxygenase/tryptophan 5-monooxygenase activation protein theta)
- GALNT18 (polypeptide N-acetylgalactosaminyltransferase 18)
- HIVEP2 (HIVEP zinc finger 2)

Decreased expression (100):
GAPDH IGFBP3 HLA-B B2M SPARC TMSB10 FTL COL1A1 MT2A TMEM158 VIM PTMA COL6A1 CYP1B1 ACTG1 H3-3B COL1A2 HLA-C MYADM RPS14 HLA-A KMT2E BIRC6 CCNI LGALS1
AP3B1 PDE4D RPL34 ZMYND8 TIMP3 POTEF IL6 RPL28 GCC2 MT1X LOC112694756 SEMA3A NUCKS1 NDRG1 TNS3 COL5A2 ANKIB1 BBX SLC38A1 RPLP1 S100A6 GNAS PDIA3 FOSL1 TIMP2
LIMS1 UGP2 PLEKHA5 RAB1A BSG SERF2 AK1 MMP12 VDAC1 PSD3 TOMM7 PAFAH1B1 RPL9 DDX50 PTN SEPTIN7 RPS23 BDP1 STAT1 PABPC1 PIAS1 CST3 EFHD2 EGR1 S100A9
TCERG1 RAB22A NDFIP1 HM13 CENPE ITGA3 HMGB1 UBE2D2 TUBA1B C2CD2 RPL27A EIF2A RPS11 SF3B3 P4HB CDKAL1 MIER1 JARID2 ANKRD33B RPL23 PPDPF TFPI2 SRPK2 SLC25A36 RALY
